CIT knockdown 96h PC3
Homo sapiens, Enrichr library L1000 Kinase and GPCR Perturbations

Set type: genes differentially expressed after knockdown, knockout, mutation or overexpression of the named gene
Resource: https://clue.io/

Up-regulated or higher (300):
MT3, UBXN2B, DUX4L8, ALOXE3, MINDY2, AGPAT4, RNLS, HCG4, AGTR1, TULP4, SLC50A1, CCIN, ARNT, ACAN, HOOK2, DLGAP2, NFATC3, LOC647070, PEX26, OCEL1, IBA57, ARHGAP22, ATP6V1D, DEFB126, RAB35,
SCN8A, KREMEN2, SMIM14, HOXD9, VAMP8, MAST4, LOC100093698, DSCC1, CTDSP1, CHMP6, AKAP4, SNCA, PDGFA, DNASE2B, MKRN7P, FAM174B, LOC440792, SLC30A9, UBTD1, RCVRN, ODAD2, NPY4R, EPM2A, IGHA1, HCRTR1,
TNFRSF9, NDEL1, SUN1, SHBG, ARSD, AFF3, KPLCE, KLKB1, FIG4, SCTR, HR, ENO1, ZBBX, GNB5, PLCB2, MORN1, PRKCB, DCLK1, ZNF23, FHIP2B, TJAP1, DBT, NEU2, KLF17P1, PDZD7,
NXF2, CMKLR2, RASAL2, RFX1, POLR2A, SPATA1, PCDHB8, MASP1, GNL3LP1, RNF44, KCNG2, NPVF, KLF3, NR2E3, VAX2, LOC157562, TRIB3, MECP2, CIITA, DOCK3, MAD1L1, AAK1, KLRA1P, SFI1, RBM42,
CHKA, FAM149A, CCDC69, MAP1LC3B, ZZEF1, PDX1, CSTPP1, FAM182A, DLG1, PDE6A, SLC2A4, HAB1, TTC38, ALDOC, CTAGE1, LOC399904, SLC12A4, CCR3, CDKN2A, RNF32, GNGT1, FGF21, BORCS8, LSM7, SPR,
UNC5B, FMNL1, RGS12, FAM53B, HOXC13, RRAGD, C1orf21, ERN2, PIK3IP1, IKZF2, ZFP64, MXD4, FRAT1, TONSL, USP6, P2RX3, FAM20B, LOC100288594, MGA, ZNF324B, KCNJ13, LOC729164, GRB10, ACHE, LINC01587,
USP22, FLT4, CCDC92, XYLT2, ALAS1, BRS3, GRK6, NPFFR1, ZCCHC14, HOXB8, GORASP2, TUBGCP4, COL4A3, CELA2B, SLC25A42, TNFRSF11B, RPAIN, DGKQ, MAPK3, CNTN5, CRYBG2, IL1RAPL2, FBXW7, CBARP, ACE2,
LIPA, VWA7, BRSK2, TCP10L, TSKS, COX7A2L, MLLT10, ASCL2, MAU2, INPP5K, GSTCD, ELSPBP1, PGM1, SLC1A6, KRTAP1-3, CDK8, FOXP3, AGO3, HLA-DPA1, DRICH1, GRM5, B3GALT4, NECTIN1, PREPL, SPINT1,
FAM168A, SORBS2, SRI, ZNF225, PYCR3, AMBP, TOB2, RALGDS, SLC16A8, CACNA1B, PNPO, GPT, USP4, CYP2W1, PI4KB, KSR1, KCMF1, MNT, POU3F3, MADCAM1, KRT19P2, MAGEB4, ZSCAN2, TXNIP, NUDCD3,
ADD1, CAPNS1, ZXDB, HOXD1, IL12A, NSMF, GARNL3, SETD2, HOXB9, B4GALT6, ADI1, UBAP1, PAK1, MLLT1, RPS2, EEF1AKMT2, SCT, FOXO3, XPNPEP3, YARS1, CHRNA10, TRIM31, TUT1, ZNF778, DAPK2,
XBP1, CHRNB2, KIAA0319L, CCT8L2, QTGAL, TTTY15, KRT34, CEBPG, TECR, SAMD9, OR11A1, GPR37, KCNQ4, BZW2, CREBL2, PGCKA1, AIRE, ADRA1A, RARB, KCNH4, PPP6R2, TAL1, GTPBP1, FAAP24, ENPP4,
TAS2R14, SLC48A1, PRDM9, CCDC33, TAS2R13, AP1G1, TDG, SLC17A5, UCKL1, SPAM1, NPRL2, NSUN5, VNN3P, POM121L9P, AACS, NEURL1, ZNF76, SERPINA10, LAMA1, ABCA7, ABL1, THAP9, RPRD2, CAPN11, CLDN16

Down-regulated or lower (300):
LOC100287483, EIF5B, BUB1, EXO1, MTERF4, CTAGE11P, PCNA, TRIP11, UGDH, USP27X, ZMYM6, GP5, NRL, PTPN9, RAMP2, COL15A1, KRABD4, NCAN, SERPINA6, PYY, MLL4, DMC1, ADH7, ADCK2, MIR622,
IL4, STUB1, ERCC3, ARMCX4, GABRQ, OPRM1, CYLC1, SCNN1D, LOC100134713, LINC00474, EAF2, KRT20, KAT2A, SYT13, TMX2, MED31, CEP170, SEC14L3, CLASP1, GLG1, CHD4, AQP6, NCAPH, SMC1A, GNAQ,
SLC4A10, HLA-DPB1, H2AX, KIR3DX1, TEFM, KMO, TOP2A, DUS4L, HSPH1, PRPF38B, YLPM1, PSMC5, ICOS, HJURP, TUSC2, DISC1, FGF16, LENEP, MCM3, EGR1, RFPL2, METTL2B, KIR2DS1, RFX3, S100A3,
DHPS, TCF20, KIAA0586, HGFAC, SCN7A, H2AC17, SCLY, ARHGEF4, OR5I1, HROB, CANT1, RWDD2B, MNAT1, RANBP1, H3C1, TRIM15, ARMH3, SLC20A2, TRMT44, GPATCH1, SARS2, NUCB2, ILK, DLX6, TG,
ETV5, ING2, ZNF337, COL4A1, PLA2G1B, TADA2A, CCL16, SPRY1, GRPR, CTSF, SETD4, ZSCAN12, OCLM, SAP130, GIPR, KLK15, DDX19A, XPNPEP1, CLCNKB, SMC2, WNT7A, FSHR, SMAD6, HTR3B, RAD51B,
EPB41L2, SLC4A4, BBS7, HOXD11, DENND6B, JAK3, PAXBP1, RGS1, ZNF174, PHKA2, PYGO1, SCN5A, TGFB1I1, RUSC1, GAD2, TBX5, MKI67, BTBD7, ADCY6, CAMK4, POU5F1B, SBSPON, GAD1, ZNF155, BRCA1,
RAB11FIP3, TXNDC9, ECE2, TRAIP, EOGT, TRPC1, TCEAL1, EIF3K, ELK1, VTN, PRDM16, USP1, MRTO4, TRAPPC3, RXFP3, PRODH, GINS4, SUMO2, PMPCB, PAQR5, CCT2, PRDM10, GP2, LARP7, KCNAB3,
CYB561D2, STX4, INPP5D, GRIN2D, ELAC2, PARG, KHK, PAGR1, IRS1, TIMP1, BMPR1A, DUX1, ACTR2, PPCDC, CENPF, NUP107, CDH20, ECD, RBM28, LMAN2L, MSH2, KRTAP5-9, ZNF507, KIF15, RNF31,
STXBP6, CRTAM, LASP1, AMOT, NME6, BAG5, CAD, ICAM2, RGS5, NCR1, LYRM2, UMPS, MLEC, CD53, TSR3, NTSR1, PPIG, TIMELESS, DMAC2, KIR2DS5, DNMT1, SLC25A10, DUS2, LUZP4, MRPL20,
C7, ZFP37, BMP15, MRM2, EZH2, TECPR2, RRP15, SDAD1, LTC4S, MICU1, APOC2, PDE4D, TDRKH, SKIL, GINS2, NPBWR2, DHX35, LGALS13, RBM12, PHTF1, RPS23, IKBKG, NRF1, TAAR3P, TEX13A,
TMEM208, PAXIP1, RPS3, CCDC102B, FIRRM, ITGB5, NUP88, CCNA2, PES1, LRRC37BP1, REEP2, UEVLD, SLC35F2, RPS6, ITGAE, LARS2, NUDT6, H1-4, KLF15, DZIP1, ABI2, GART, NOVA1, ADGRV1, BAIAP2L2,
MEGF8, TRPM6, RPS28, RBMS2, MSX2, LAIR2, TYW1, KIR2DS2, CDC45, TBX19, ZNF442, MCM6, R3HCC1, LOC51145, GTF3C4, DDX24, TAAR5, PHLPP2, NOL10, CD28, ABCC2, IGHG1, BIRC5, DHX57, SLC25A14
